Organism: Homo sapiens
Source: CM4AI KOLF21J CRISPRi Gene Perturbation Atlas, Harmonizome

Up-regulated genes (206):
LORICRIN, FOXF1, C7, RGPD3, MZB1, TTLL13, ENGASE, PIGR, C8orf76, QTGAL, VWA3A, DLX4, HLA-E, GPR62, NPR3, TRIM25, RASGRP3, GRIK5, LEKR1, KCNJ1, ACR, CCDC70, PKD2L1, CIMIP4, IMPA1,
UCN, TUBB8, WFDC10A, KRTAP5-7, TSPAN12, CABCOCO1, GSTT2, BTBD7, CAMK1, KCNC2, MYH6, BMP5, CELF3, PRPH, NKAPL, FIBCD1, PPP1R3B, C11orf16, CCER2, IL10RA, SPN, CTXND1, KLRF1, HPX, PLA2G12B,
SAXO5, PNMT, MT1M, COX14, SLC28A2, DEFB131B, MAGEB1, IL5, SPINK9, EXOC3L4, MORC3, ADTRP, FOXM1, SP7, EDA, S100A7, SLC2A2, BIRC3, CLEC1A, GREM2, MED13L, SLITRK4, GDNF, UBE2V1, PSMD9,
MYF5, PRR15L, ACY3, SH2D6, LYZL6, ZNF354A, NT5C1B, CD300LF, ANGPTL7, SLC10A6, WDR5B, PF4V1, FICD, MYO7B, PCDHB10, FGD2, SIGLEC15, AQP7B, PSMD5, CNTN2, ACP5, OIT3, DOLPP1, CCL3L3, CCR8,
KLRK1, PPP2R2A, HEPACAM, CLDN9, BHLHA9, PDE6C, IL17REL, DRC7, LRRC72, PHF24, PVRIG, MESP1, WFDC8, RTL5, IZUMO1, MS4A13, FGD5, PENK, OLIG1, TMDD1, LAT, RALYL, ST6GALNAC2, UBQLNL, PATE2,
TRADD, B3GNT6, GOLGA6L2, ZAR1, TRIM7, MAB21L2, TLDC2, OR51B5, NPPA, SPARC, CTXN3, IFITM10, NKX2-6, HLA-DRB5, GPR151, DRC12, PRKCQ, ABCG8, IL5RA, KISS1, MEPE, H2BC1, MRC1, PALMD, TMPRSS15,
PMP2, PITX1, GPR141, PTPRE, SLC13A1, CDC25A, PCDHGA12, CFP, HLF, RAB32, ASB12, APOL6, YIPF7, PMS2, CABLES1, CCDC42, NUTM2B, MEIG1, ZPLD1, SHOX2, IGSF22, SMPD1, BAG6, TDRD3, SCNN1D,
SLC13A2, SCRT2, C1GALT1C1L, HOPX, PTPRC, DNASE1L3, RIN1, LRRC61, RHEX, FBXO38, GPR55, ASB17, HOXB3, TDO2, PTH2, OTUD6A, MGAT4D, GOLGA6C, NR4A3, TAF9B, TPCN2, GFRA4, GNRHR, DMRTB1, UNC13C,
TBXT, HES2, PFN3, ST3GAL5, CACNG3, LRTM3

Silenced gene: TREX2
